CRCGN015_HEPG2_48H:O19
Homo sapiens, Harmonizome dataset Carcinogenome Chemical Perturbation Carcinogenicity Signatures

sulfallate 100.72 um perturbation at 48 h in HEPG2 (Carcinogenome)

Set type: small molecule perturbation
Association: gene-small molecule perturbation associations by differential expression of gene following small molecule perturbation
Measurement: gene expression by L1000 assay

Increased expression (5):
RELB, IGHMBP2, GRWD1, IKBKB, SYNE2

Decreased expression (3):
- ALDH1A1 (aldehyde dehydrogenase 1 family member A1)
- PROM1 (prominin 1)
- KIF20A (kinesin family member 20A)
